# ATRAID

Organism: Homo sapiens
Source: CM4AI KOLF21J CRISPRi Gene Perturbation Atlas, Harmonizome

Up-regulated genes (252):
GPBAR1, PRND, CTDSP1, FGF9, CLRN1, FAM153A, COL13A1, CCDC183, LY96, RTL5, NFAM1, TCP11X2, PFN4, SPMIP8, TM4SF18, TMEM276-ZFTRAF1, PLAAT4, GOLGA8J, CCDC116, FCER2, ASB17, ATP6V1G1, ABHD15, ASCL1, CHST5,
GPR84, PTH, MPRIP, SLC35B2, ZNF212, IL26, TDRD10, SMIM22, MOG, SLC22A10, PPP2R2D, EI24, CERKL, CYP1A1, ZNF320, REELD1, PJA2, PPP1R14C, FKBP1A, LST1, GTF2H2C, IL17REL, SLC22A13, DHRS1, H2BK1,
SLC22A7, PRSS3, ZBED8L, COPS4, HIGD1C, SLC6A3, USB1, GALR2, HES3, VPREB3, OXT, TMEM217, NEUROD2, HTR3B, ARHGAP33, CFAP107, HEATR9, HSPB2, FOXL1, SERF1B, C6orf52, TNFRSF10D, CYP20A1, RGS4, PGLYRP2,
RASL10A, ELOA2, DDX1, FBXL13, MREG, KRT80, PNMA8C, RAB36, ARL5A, ZNF358, LDLRAD1, HTR3E, FZD1, ZFP37, PPP1R3G, TRIM55, HSBP1, HAPLN1, CPED1, SWSAP1, SYCE1L, ZCCHC18, SFTA2, LCT, AURKA,
FZR1, ISCA2, C1orf116, TAS2R50, WEE2, H3C14, LRRC46, MYL4, NKX6-3, CERS3, ERO1A, PRH2, PCDHB12, TRPC7, IL19, DRGX, MFSD6L, OPN5, CATIP, LYSMD2, TNK2, ZBTB44, ARL6IP1, EPB42, PPP1R10,
KIF12, TBPL2, SPEF1, HHEX, PRR18, PRSS21, JAML, MOV10L1, GNGT2, SYCP2, CCN6, CALHM6, PAX9, HUS1B, UTS2R, C7, UCHL3, LMAN2L, APOL6, BIRC5, KMT5C, ATP2B3, GOLGA6C, AZGP1, MRPL20,
C6orf132, MYZAP, HAPSTR2, GNB5, DBF4, NIP7, EBP, H3C13, CNGA4, SMPD1, NAPSA, NPIPA8, ADAMTS15, FKBP11, DNAH12, PAGE4, LRTM2, HKDC1, PNMA6F, RSL1D1, CASP8, FAM220A, DDX17, OLIG2, CELF6,
CCL27, SPRR1B, IL1RN, DBH, DLX2, MRPL10, SDSL, ISG15, DNASE1L2, GJB3, ARHGAP9, PAN2, MPL, PENK, COL9A2, ELANE, RPS25, TGM7, FOXP3, A4GALT, GCNT3, ADCY4, SBK3, DEDD2, ELMO2,
SLITRK1, RGS20, NOTUM, PTPA, MUCL1, HSD17B11, AVP, RSPH4A, PRDM6, ATP13A4, HIGD2B, LRTM3, SERPINB11, C1orf159, PPP6C, FYRD1, OR10R2, COL6A5, SLC18A3, GAD2, CAPZB, LGALS2, SCEL, BTG3, VIT,
ISLR, POLR2D, SH2D4B, FOXC2, COX8A, RSPH10B, TCEA2, FOXC1, HTR1E, CIMIP6, PLA2G15, SGPP2, ZNF492, ABRA, OCSTAMP, TRIM50, ECHS1, CIROZ, ART4, CMIP, BOD1, GH2, KIF19, SMUG1, PRSS37,
DOCK8, CFAP97D2
